# CFAP45 OE human GSE27318 sample 2562

Organism: Homo sapiens
Source: Enrichr library Gene Perturbations from GEO
Set type: genes differentially expressed after knockdown, knockout, mutation or overexpression of the named gene
Resource: http://www.ncbi.nlm.nih.gov/geo/

Up-regulated or higher (227):
LNCAROD, RPP40, GAGE12E, RPLP0, RPS14P3, ANXA7, HSPA8, GAGE5, NOP10, SNRPE, COX7B, KARS1, ANXA10, MRPL17, PSMB4, ID1, PSMA1, DYNLL1, CKS2, OAZ1, TIMM8B, DAG1, FAU, MRPL57, EMC4,
H2AZ1, RPS18, KRT13, CBR1, RPS23, ECHS1, FOXQ1, RPL28, TMEM14C, HSPA1A, ISCU, HIGD1A, TMA7, POP5, MRPL3, YWHAG, CIAO2A, NAA38, RPLP0P6, GPX1, PSMB7, CISD1, HSPA1B, NDUFB2, RPSA,
RPL39, TBCA, IER3, GAGE8, NDUFAB1, PSMD2, RPL26, ATP5MK, PSMA6, TXN, MRPL27, SELENOT, PDZD11, MRPL36, MFSD1, NDUFB5, AMIGO2, RPS21, PSMA2, C12orf57, SF3B5, ZNG1A, CALR, BEX3, EEF1E1,
WDR83OS, S100A2, COXFA4, LASP1, B2M, TOMM5, CHMP5, JTB, ROMO1, PSMA7, RPL38, SLC25A3, SELENOW, BOLA2, SERPINB4, ELOVL1, MYL6, RPL27, RPS5, ITGAE, RPL34, AQP3, IRX3, AXL, MAGEB2,
NNMT, RPL41, TNFRSF12A, ATP6V0E1, KRT10, COX7C, RPL35, MRPL32, DAD1, ATP6V0B, ACTB, RPS3A, LAMTOR5, RPS15A, PSMB5, PSMA4, PTS, POLR2G, RPS2, VIM, HIKESHI, NDUFS5, TNFRSF21, CDC25B, LOC100505497,
HOXA1, GPX4, ID3, RTRAF, SELENOH, H2BC12, TMEM126B, TRMT5, GAGE12I, NPC2, RPS9, PARK7, MAGEA6, RPL9, NUP37, RPL23, RPLP1, VOPP1, MRPS24, TAGLN2, POLR2J, H2BC12L, PSCA, CHCHD2, CTSA,
SERPINB3, TAX1BP3, PSMD4, PSMB3, TOMM7, SEPTIN9, MT-ND3, COA3, PTGES, DDB1, MMP1, C19orf33, H1-2, RPL13AP6, PRR13, S100A4, PPIA, SEC31B, RPL5, HMGN2, TUBB6, UBB, RPA3, UQCRQ, RPS27,
APOBEC3B, ATP5MG, GCSHP5, POLR2K, RPL7A, TRIAP1, ANAPC11, RPL24, COMMD8, DKK1, HSP90AB1, EEF1B2, RPS20, PHLDA1, OSTC, LOC100506100, NDUFS3, TRMT112, TUSC1, ATP5F1E, GAGE3, RPS29, ADIRF, UFC1, TMSB4X,
NHP2, LOC100129361, NEDD8, RPL6, RPS25, H4C3, CENPW, PSMB6, COX6A1, COTL1, RPL13A, ALDH1A3, MSN, PPCS, NDUFB4, ODC1, NDUFA8, MRPS30, ANXA2, WSB2, TUBA1B, GAGE12C, TM2D2, RPS13, HMGN1,
FTH1P5, EMG1

Down-regulated or lower (373):
LANCL1, AKR1C3, PTMAP5, NARS1, CYP51A1, NACA, SSR2, STOM, RPL14, PCSK9, DSP, RPL21, ANLN, MT1HL1, PRXL2A, VAMP8, RRAS, YBX3, NAE1, YWHAZ, PFN2, TKT, DHX15, ST13, EIF3H,
CD70, HMGB1, HNRNPA3, OLA1, KPNA2, CAPNS1, YWHAB, NUDT15, CREG1, RAB1A, HLA-C, PSMD14, UBC, RPL31, FDFT1, ANXA2P2, UBE2S, PHB2, GNAS, CPS1, ATP5F1B, CRIP1, PRRG4, SUGT1, EPCAM,
CCT4, H3P6, DDIT4, HNRNPR, NQO1, HNRNPK, HSP90B1, DYNLT1, CDK2AP1, PRKCI, MZT1, POLR2E, SNRPD3, S100A16, SNRPA, PLS3, IPO7, SMAP1, SERPINB1, SEMA4B, CFL1, RPL19, ATP5F1D, RBMS1, SPINT2,
MELK, SUCLA2, RRM2, TMEM97, IFI16, RBBP7, ESD, SERBP1, RPL36, XRCC5, UQCRC1, MIF, SNRPD2, KRT8, DYNC1I2, COX5B, HMGCR, TSPO, METAP1, MANF, RPS3, NDFIP2, DDX21, TENT5A, SEM1,
TM9SF2, TFRC, CAV1, MIR1244-3, MAPK6, PTP4A2, CA9, LBR, NUCKS1, IFIT1, ENO1, HMGCS1, FHL2, CCT5, ILK, RRM1, MTHFD2, SCD, MKNK2, NUCLEOLIN, ISG15, PAN3, IFIT3, TXNDC12, GLRX,
PERP, CCT7, RPN2, MZT2B, FDPS, LAPTM4B, TMEM14A, ACTR3, SULT1A1, NDRG1, CD109, SYAP1, FZD10, LAMP1, PEDS1, HSPD1, FXYD3, FXYD5, PDIA6, PPP1CC, HSP90AA1, CYTOR, PTMA, TPI1, IFITM1,
KYNU, DEK, SLC25A1, PGM1, TMSB10, RAP1A, TUBB4B, MEST, POMP, ALDOA, BST2, CEBPB, NCOA4, MAGT1, PGRMC1, PSAP, ECH1, AP2S1, MRFAP1, TOMM20, ATIC, HDAC1, KPNA3, STARD4, PCBP1,
SNRPB, HLA-A, TXNIP, IAH1, OSTF1, ATP1B3, SLPI, MAL2, BASP1, SQLE, HNRNPA1, SLC71A1, YBX1, PRDX5, HNRNPA2B1, HEBP2, EI24, ARLN, RAB13, EIF2S3, MZT2A, PRSS23, IGBP1, AKR1C1, SKA2,
ISG20, IFITM3, TIMP1, ERP29, TAF7, ATRAID, KLF5, MSMO1, BNIP3, SETP4, UCHL3, CHCHD10, BZW1, GPI, VDAC2, HACD2, NCOA7, GPRC5A, PDLIM1, CDA, EBP, CSTA, FAM162A, NPTN, ERH,
CMBL, INSIG1, LGALS3, NORAD, PGAM1, RAP1B, POLR1D, CNBP, DCTN3, RPL36A, MRPS35, ACTN4, NHERF1, PDCD6IP, LGALS3BP, SERINC1, TIPARP, CYC1, UCA1, CD81, MT2A, DBI, SOWAHC, AIDA, ACSL3,
ZWINT, HSD17B12, KRT18, RARS1, HLA-B, IDI1, YPEL5, S100A14, NDUFA1, GDE1, BOLA3, SDCBP, TMED10, DDX60, CAST, ANP32B, STK24, IGFBP6, SQOR, CLDN7, CCL5, PPA1, TDP2, IFI6, FUCA2,
HUWE1, S100P, CALB1, LUZP6, ERO1A, BANF1, SUMO1, TOP2B, ARL6IP1, PPT1, HPCAL1, SPCS2P4, MT1X, IDH1, DNAJB11, HLA-G, HDGF, MDH1, H19, PPIC, GINM1, RAB10, CSDE1, ARPC2, ATF4,
PAICS, CAP1, SEPTIN10, TMEM123, LTA4H, OPHN1, TMEM45A, TMBIM1, RHOA, P4HA1, HEXB, BSG, TGFBI, S100A11, EIF2S2, STUB1, CKMT1A, LDHA, MT-ND2, ACSS2, IFITM2, NOP58, CSNK2B, GTF3A, GLO1,
LAPTM4A, RTN4, EBPL, GPR87, PFN1, GSTP1, MXI1, PRDX4, OASL, DNAJA1, OSBPL9, H1-0, MCM6, KRT17, YWHAQ, SLC3A2, SLX1B, SET, MT1H, DARS1, MMADHC, HMGB2, ALDOC, UGP2, CAPG,
IFI27, GNG5, CD99, UXT, S100A9, FGFBP1, PLSCR1, ITM2B, NUSAP1, SF3B1, COMMD6, RACK1, SDC4, AVPI1, UQCRC2, HADHB, ANXA4, DDX1, ATP5MC3, PPP1R14C, TPT1, S100A10, LDHB

Study: GSE27318
